Silico sgrna targets selection potential, PMC5573797 (Table1)
Homo sapiens, Enrichr library Table Mining of CRISPR Studies

Study: PMC5573797
Set type: hits from tables of published CRISPR screens

Genes (16):
TANC2, ROR1, FHIT, STK3, RBFOX1, TBR1, EHD1, DMD, BAZ2B, TENM2, RGS7BP, SLX4IP, SPART, TIMM22, KLHL15, PITX1-AS1
